Organism: Homo sapiens
Source: Enrichr library LINCS L1000 Chem Pert
Set type: genes differentially expressed after treatment with a drug or compound
Resource: https://clue.io/

Up-regulated or higher (61):
HESX1, CCNF, EIF1AX, ALDH6A1, ADAMTS2, BLNK, ATXN7L1, FN1, ESRP2, ARPP19, ECEL1, GAR1, GPATCH8, IKBKB, AAGAB, ERBB3, C9, ARHGAP25, DNAAF2, ATP5PD, BLOC1S1, CYP2A7, BABAM2, CDK10, BAHD1,
ART3, EVA1B, UTP25, AIMP2, GAA, CASP6, H4C4, CXCR1, GLP2R, EEF1G, CYP1A1, AP3S2, DNAH3, KYAT3, GYS1, GRTP1, AURKA, RC3H2, ATG12, EIF4E2, GYG2, FANCI, APEH, ADGRB3, AKR1C1,
ATP6V0A2, CD6, GREM2, BMP8B, ARL4C, NUBP2, GABRP, CRB1, HEMK1, CFAP410, AZI2

Down-regulated or lower (110):
ACLY, ADARB1, ADIPOR2, ALOX5AP, ANK1, APMAP, ARHGEF18, ATP5F1D, AVEN, BICD2, BLTP1, BNIP3, BRD3OS, CALU, CD24, CDC14B, CDC42, CDT1, CGA, CMAS, COL4A3, COQ7, CRELD2, CRK, CUL9,
CXCR5, DCAF11, DLEC1, DNMT1, DTX2, EDA2R, ELOVL6, EZH2, GABPB1, GOLT1B, GPD2, HLA-DRA, HMBS, HSPG2, IBTK, ID3, ID4, IFNGR1, IKBKE, IL12A, IL17RC, IL1R1, IMPDH1, INPP4A, INPP5D,
IQCH, IQSEC3, ITCH, ITGB5, ITPR1, KAT8, KCNA6, KDM4A, KRAS, KRT16, LHX1, LIN7A, LPCAT4, MAGI1, MCF2L, MCUR1, MEAK7, MLN, MRFAP1L1, MTHFD2, NAV2, NOX1, NOX4, NPAS2, NPM1,
NPM3, NR4A3, NRCAM, NTRK2, NUP88, PCNA, PKLR, PLPBP, PNMA2, PPP1R14B, PPP4C, PRAMEF11, PRUNE1, PTPN21, RPA1, RREB1, SYTL2, TADA3, TAF4, TAF6, TAFAZZIN, TAX1BP1, TBC1D1, TCFL5, TEAD3,
TGM2, TIMP3, TM6SF1, TRPM3, TSKU, USP1, VEGFA, WFDC8, ZBTB35, ZNF451

Gene set: CPC013 VCAP 24H-np-007374-10.0
